Gene set: CPC006 VCAP 24H-methylene blue-10.0
Species: Homo sapiens
Database: Enrichr library LINCS L1000 Chem Pert
Set type: genes differentially expressed after treatment with a drug or compound
Resource: https://clue.io/

Up-regulated or higher (175):
AASS, ABAT, ABCA1, ABCC8, ABCD3, ACO2, ADAM17, ADAMTS7, ADCYAP1, AGO2, AKR1C3, ALMS1, AMDHD2, ANGPTL2, ANK1, AOX1, APOE, AQP1, ARHGAP35, ARID5B, ARL4D, ATN1, ATP5F1D, ATRX, AURKA,
BAG4, C11orf71, C2CD3, CA4, CACNG4, CACNG5, CALM1, CALU, CAP1, CAPRIN1, CAT, CCDC59, CCDC91, CDC14A, CDKN1C, CDKN2A, CDKN3, CEP72, CEP85, CFH, CHRNA3, CLCNKB, COCH, COPZ2, CRB1,
CXCL9, DARS1, DDB1, DDX28, DEGS1, DICER1, DNAJB4, DNAJC6, DPF2, DPM2, DSC3, DSG2, DUSP7, EIF4EBP2, EPS15, EPS8, ERG, ESR1, EYA2, FBXL12, FGFR3, FNDC4, FOXC2, FOXI1, FRMD8,
G6PC2, GABRB3, GAPDH, GHRHR, GJB3, GTF2E2, GULP1, GYPA, HADHA, HBB, HDAC6, HIGD1B, HIGD2A, HNF4A, HNF4G, HNRNPA3, HNRNPF, HOMER2, HOXB8, HSPG2, HSPH1, IKBKB, IL15, IL6ST, INPP5B,
IPO9, ITGA8, ITM2B, JPT2, JUN, KANSL2, KCND3, KCNJ5, KCNQ1, KDM4A, KERA, KIR3DL1, KLHDC8A, LGALS14, LHCGR, LIMS1, LINC00115, LOXL1, LOXL2, MELK, MVB12B, NABP1, NEU2, NOX4, NOX5,
NPAS1, NPHP4, NPHS1, NPRL3, NPTN, NRP1, NUDT7, NUMA1, OAT, OTULINL, PAIP1, PDLIM4, PGM5, PGRMC1, PIGH, PKIG, PKP3, PMVK, PNMA2, PPFIBP2, PPIA, PPP1CC, PPP1R7, PPP2R5B, PRCP,
PROM1, PTGDR, PTPN21, PYY, RAP2A, RBM15B, SKIC2, SMYD3, SOS2, SPAG7, ST6GAL1, ST8SIA3, SYK, TBC1D1, TM6SF1, TMEM106C, TRD, TRIM13, TRPM3, UCP3, WASHC3, WWC2, XBP1, XK, ZNF586

Down-regulated or lower (70):
- H2BC8 (H2B clustered histone 8)
- COPB2 (coat protein complex I subunit beta 2)
- ACAT1 (acetyl-CoA acetyltransferase 1)
- HLA-DRA (major histocompatibility complex, class II, DR alpha)
- CHST5 (carbohydrate sulfotransferase 5)
- TUBB6 (tubulin beta 6 class V)
- ALDH4A1 (aldehyde dehydrogenase 4 family member A1)
- ACKR2 (atypical chemokine receptor 2)
- CDK6 (cyclin dependent kinase 6)
- EVA1B (eva-1 homolog B)
- GADD45A (growth arrest and DNA damage inducible alpha)
- LYN (LYN proto-oncogene, Src family tyrosine kinase)
- UBE3C (ubiquitin protein ligase E3C)
- ZSCAN18 (zinc finger and SCAN domain containing 18)
- ICAM3 (intercellular adhesion molecule 3)
- SRSF11 (serine and arginine rich splicing factor 11)
- ATF7IP (activating transcription factor 7 interacting protein)
- PSMD2 (proteasome 26S subunit ubiquitin receptor, non-ATPase 2)
- RECK (reversion inducing cysteine rich protein with kazal motifs)
- CIAO3 (cytosolic iron-sulfur assembly component 3)
- DNAI1 (dynein axonemal intermediate chain 1)
- GRB14 (growth factor receptor bound protein 14)
- DENR (density regulated re-initiation and release factor)
- IFRD2 (interferon related developmental regulator 2)
- DHRS2 (dehydrogenase/reductase 2)
- BPIFA1 (BPI fold containing family A member 1)
- SESN1 (sestrin 1)
- HPGDS (hematopoietic prostaglandin D synthase)
- TBC1D31 (TBC1 domain family member 31)
- IGSF3 (immunoglobulin superfamily member 3)
- HMG20B (high mobility group 20B)
- ARTN (artemin)
- FOXD3 (forkhead box D3)
- UBE3B (ubiquitin protein ligase E3B)
- ZSCAN2 (zinc finger and SCAN domain containing 2)
- GATA2 (GATA binding protein 2)
- OXCT1 (3-oxoacid CoA-transferase 1)
- ADAMTS2 (ADAM metallopeptidase with thrombospondin type 1 motif 2)
- CRTC1 (CREB regulated transcription coactivator 1)
- ASGR1 (asialoglycoprotein receptor 1)
- PSMC6 (proteasome 26S subunit, ATPase 6)
- ACOT7 (acyl-CoA thioesterase 7)
- EGFR (epidermal growth factor receptor)
- CHIC2 (cysteine rich hydrophobic domain 2)
- NGRN (neugrin, neurite outgrowth associated)
- SCAND1 (SCAN domain containing 1)
- CDK1 (cyclin dependent kinase 1)
- PVRIG (PVR related immunoglobulin domain containing)
- STAT5B (signal transducer and activator of transcription 5B)
- PPP1R17 (protein phosphatase 1 regulatory subunit 17)
- HNRNPH2 (heterogeneous nuclear ribonucleoprotein H2)
- DICER1 (dicer 1, ribonuclease III)
- GPR107 (G protein-coupled receptor 107)
- RFX5 (regulatory factor X5)
- CDT1 (chromatin licensing and DNA replication factor 1)
- ANKRD36BP2 (ankyrin repeat domain 36B pseudogene 2)
- PIK3R4 (phosphoinositide-3-kinase regulatory subunit 4)
- CACFD1 (calcium channel flower domain containing 1)
- FXYD7 (FXYD domain containing ion transport regulator 7)
- CHTOP (chromatin target of PRMT1)
- HNRNPL (heterogeneous nuclear ribonucleoprotein L)
- NET1 (neuroepithelial cell transforming 1)
- SMNDC1 (survival motor neuron domain containing 1)
- PCM1 (pericentriolar material 1)
- DAXX (death domain associated protein)
- MBD1 (methyl-CpG binding domain protein 1)
- FAHD2A (fumarylacetoacetate hydrolase domain containing 2A)
- AUH (AU RNA binding methylglutaconyl-CoA hydratase)
- LYRM1 (LYR motif containing 1)
- ITGB5 (integrin subunit beta 5)
